Gene list: CPC006 HCC515 24H-BRD-K31342827-12.12
Species: Homo sapiens
Database: Enrichr library LINCS L1000 Chem Pert
Set type: genes differentially expressed after treatment with a drug or compound
Resource: https://clue.io/

Up-regulated or higher (148):
- PRPF18 (pre-mRNA processing factor 18)
- ASRGL1 (asparaginase and isoaspartyl peptidase 1)
- PLEKHH3 (pleckstrin homology, MyTH4 and FERM domain containing H3)
- GUCY1B1 (guanylate cyclase 1 soluble subunit beta 1)
- UTP14A (UTP14A small subunit processome component)
- PROM1 (prominin 1)
- RAD50 (RAD50 double strand break repair protein)
- URI1 (URI1 prefoldin like chaperone)
- EEF1E1 (eukaryotic translation elongation factor 1 epsilon 1)
- LCK (LCK proto-oncogene, Src family tyrosine kinase)
- GH1 (growth hormone 1)
- CPD (carboxypeptidase D)
- COL1A1 (collagen type I alpha 1 chain)
- PPARG (peroxisome proliferator activated receptor gamma)
- CEP76 (centrosomal protein 76)
- NAXD (NAD(P)HX dehydratase)
- HLA-DRA (major histocompatibility complex, class II, DR alpha)
- ACTG1 (actin gamma 1)
- LOC100507009
- CDC40 (cell division cycle 40)
- KIAA0509
- ODR4 (odr-4 GPCR localization factor homolog)
- CACNG5 (calcium voltage-gated channel auxiliary subunit gamma 5)
- CIZ1 (CDKN1A interacting zinc finger protein 1)
- PDE3B (phosphodiesterase 3B)
- MAP4K5 (mitogen-activated protein kinase kinase kinase kinase 5)
- DOK4 (docking protein 4)
- CHRNA9 (cholinergic receptor nicotinic alpha 9 subunit)
- CREBL2 (cAMP responsive element binding protein like 2)
- MAT2A (methionine adenosyltransferase 2A)
- CDC14A (cell division cycle 14A)
- ZKSCAN5 (zinc finger with KRAB and SCAN domains 5)
- ERLIN1 (ER lipid raft associated 1)
- IGHM (immunoglobulin heavy constant mu)
- PTGDR (prostaglandin D2 receptor)
- JUN (Jun proto-oncogene, AP-1 transcription factor subunit)
- HUS1 (HUS1 checkpoint clamp component)
- CD40 (CD40 molecule)
- ABCA5 (ATP binding cassette subfamily A member 5)
- C2CD5 (C2 calcium dependent domain containing 5)
- PNOC (prepronociceptin)
- HLF (HLF transcription factor, PAR bZIP family member)
- DDB1 (damage specific DNA binding protein 1)
- MRPS12 (mitochondrial ribosomal protein S12)
- CYP2E1 (cytochrome P450 family 2 subfamily E member 1)
- KAT8 (lysine acetyltransferase 8)
- ARIH2 (ariadne RBR E3 ubiquitin protein ligase 2)
- GET1 (guided entry of tail-anchored proteins factor 1)
- GUF1 (GTP binding elongation factor GUF1)
- MPIG6B (megakaryocyte and platelet inhibitory receptor G6b)
- TAF1A (TATA-box binding protein associated factor, RNA polymerase I subunit A)
- MAP2K3 (mitogen-activated protein kinase kinase 3)
- TMEM106C (transmembrane protein 106C)
- CACNA1D (calcium voltage-gated channel subunit alpha1 D)
- ASMTL (acetylserotonin O-methyltransferase like)
- DNASE1L1 (deoxyribonuclease 1 like 1)
- GPC4 (glypican 4)
- DNAJC12 (DnaJ heat shock protein family (Hsp40) member C12)
- NALF2 (NALCN channel auxiliary factor 2)
- TACC2 (transforming acidic coiled-coil containing protein 2)
- LST1 (leukocyte specific transcript 1)
- CDH3 (cadherin 3)
- EP400 (E1A binding protein p400)
- IDUA (alpha-L-iduronidase)
- CDV3 (CDV3 homolog)
- DYNC2LI1 (dynein cytoplasmic 2 light intermediate chain 1)
- FRS2 (fibroblast growth factor receptor substrate 2)
- PAX4 (paired box 4)
- LOX (lysyl oxidase)
- CD28 (CD28 molecule)
- HHLA1 (HHLA1 neighbor of OC90)
- GADD45B (growth arrest and DNA damage inducible beta)
- DLGAP4 (DLG associated protein 4)
- ASXL2 (ASXL transcriptional regulator 2)
- CCL25 (C-C motif chemokine ligand 25)
- ANP32E (acidic nuclear phosphoprotein 32 family member E)
- STK10 (serine/threonine kinase 10)
- HDGFL3 (HDGF like 3)
- CD300A (CD300a molecule)
- ATF4 (activating transcription factor 4)
- AP1M2 (adaptor related protein complex 1 subunit mu 2)
- DNAJC9 (DnaJ heat shock protein family (Hsp40) member C9)
- GPR12 (G protein-coupled receptor 12)
- MAIP1 (matrix AAA peptidase interacting protein 1)
- CA12 (carbonic anhydrase 12)
- MAP2K5 (mitogen-activated protein kinase kinase 5)
- CCNA1 (cyclin A1)
- CCR3 (C-C motif chemokine receptor 3)
- OAT (ornithine aminotransferase)
- P4HA2 (prolyl 4-hydroxylase subunit alpha 2)
- APOE (apolipoprotein E)
- ANKRA2 (ankyrin repeat family A member 2)
- FGF5 (fibroblast growth factor 5)
- GRN (granulin precursor)
- CYFIP1 (cytoplasmic FMR1 interacting protein 1)
- PCNX4 (pecanex 4)
- SH3BP5 (SH3 domain binding protein 5)
- PEX1 (peroxisomal biogenesis factor 1)
- CLN8 (CLN8 transmembrane ER and ERGIC protein)
- APC2 (APC regulator of Wnt signaling pathway 2)
- APAF1 (apoptotic peptidase activating factor 1)
- GHR (growth hormone receptor)
- ANP32A (acidic nuclear phosphoprotein 32 family member A)
- GMPPA (GDP-mannose pyrophosphorylase A)
- DCAF6 (DDB1 and CUL4 associated factor 6)
- AKR1B1 (aldo-keto reductase family 1 member B)
- CA14 (carbonic anhydrase 14)
- BATF (basic leucine zipper ATF-like transcription factor)
- ADAP1 (ArfGAP with dual PH domains 1)
- ARIH1 (ariadne RBR E3 ubiquitin protein ligase 1)
- CACNG4 (calcium voltage-gated channel auxiliary subunit gamma 4)
- ATP2B3 (ATPase plasma membrane Ca2+ transporting 3)
- HEY2 (hes related family bHLH transcription factor with YRPW motif 2)
- HECW1 (HECT, C2 and WW domain containing E3 ubiquitin protein ligase 1)
- CCR9 (C-C motif chemokine receptor 9)
- ADSL (adenylosuccinate lyase)
- HSD17B11 (hydroxysteroid 17-beta dehydrogenase 11)
- TANK (TRAF family member associated NFKB activator)
- TALDO1 (transaldolase 1)
- DNAJC6 (DnaJ heat shock protein family (Hsp40) member C6)
- CDHR1 (cadherin related family member 1)
- ZNF287 (zinc finger protein 287)
- TRIM13 (tripartite motif containing 13)
- CBX3 (chromobox 3)
- DCAF11 (DDB1 and CUL4 associated factor 11)
- CBFA2T2 (CBFA2/RUNX1 partner transcriptional co-repressor 2)
- DDX18 (DEAD-box helicase 18)
- TANC2 (tetratricopeptide repeat, ankyrin repeat and coiled-coil containing 2)
- PLCE1 (phospholipase C epsilon 1)
- HNRNPAB (heterogeneous nuclear ribonucleoprotein A/B)
- DRD2 (dopamine receptor D2)
- CROCC (ciliary rootlet coiled-coil, rootletin)
- KIAA0753 (KIAA0753)
- ARHGAP28 (Rho GTPase activating protein 28)
- UBQLN2 (ubiquilin 2)
- AIRIM (AFG2 interacting ribosome maturation factor)
- KATNA1 (katanin catalytic subunit A1)
- NOS3 (nitric oxide synthase 3)
- CDK4 (cyclin dependent kinase 4)
- PMM2 (phosphomannomutase 2)
- ARID4A (AT-rich interaction domain 4A)
- KIAA0319 (KIAA0319)
- CLTA (clathrin light chain A)
- C5 (complement C5)
- GUCY1B2 (guanylate cyclase 1 soluble subunit beta 2 (pseudogene))
- AMDHD2 (amidohydrolase domain containing 2)
- HEBP1 (heme binding protein 1)
- NUDT21 (nudix hydrolase 21)

Down-regulated or lower (93):
ARHGAP33, BID, AKR1C1, SYNGR3, ERG28, SMNDC1, API5, KIR3DX1, B3GNT3, SNHG20, CRB1, LAIR1, OXCT1, ADGRB3, GFAP, LSR, CAPRIN1, ACVRL1, GPATCH3, EMX1, SPAG7, AKTIP, CACNA1I, ANAPC5, NPHS2,
CRYZ, ETF1, MAP2K7, GNG5, POP4, COX7A2, CROCCP3, CD55, AHCYL2, ANKRD12, MARCKS, ASPN, RETREG2, NRG1, CNOT8, STAT5B, GPR161, ASCL1, ASMT, PAF1, PPID, ARTN, HBB, CASKIN2, CLN3,
APPBP2, PKP3, KCNK15, ITGB4, MELK, GLRX, PRR5, ERG, COX7B, COL10A1, CAPNS1, GCAT, MTCL1, H2BC8, GPRASP3, TMEM267, BDH1, LINC00574, BMP7, RASGRF1, PTBP2, PIGF, TRAPPC6A, B4GALT7, PMAIP1,
PSORS1C2, LAMA3, ATXN7L1, PUF60, CDK1, KIFBP, MOG, CASP10, CYTH1, ACTR5, DIDO1, GUK1, PTPN13, ITGA2, FZD2, ARID4B, ATP6V0A1, RRN3
